Organism: Homo sapiens
Source: Enrichr library LINCS L1000 Chem Pert
Set type: genes differentially expressed after treatment with a drug or compound
Resource: https://clue.io/

Up-regulated or higher (127):
AASS ABCA1 ABCA4 ACTG1 ADAM28 ADH5 ADRA2A AKR1B1 AMZ2 ANXA4 AP2S1 AP3D1 APBA1 APOC4 APOE APOO AQP1 ARHGAP22 ARHGEF3 ARIH1 ARL4C ASMTL ASRGL1 ATP11A ATP2B3
ATP2C1 ATXN10 AVP BCL6 BCLAF1 BCR BIRC2 BNC2 BRCA2 C1orf35 CACNG4 CAPN10 CARMIL1 CCDC106 CCL25 CCNG2 CCR9 CDC40 CDC42EP1 CDH3 CDHR1 CEACAM1 CEP72 CEP76 CHD8
CHRNA9 CKB CLEC4M COLGALT2 CPD CRKL CTF1 CTRL DEFB1 DNAL4 DPYSL3 DYNLT1 ECD ECH1 EIF3M ERLIN1 ESR1 FAIM FBL FBXL12 FDFT1 FGF5 FLJ42627 GABRB3 GLP2R
GPR22 GRN GTF2H3 GULP1 HCRT HDAC6 HEBP1 HEMK1 HLF HLTF HNF4G HNRNPAB HOMER2 HSD17B11 INHBE ITPR1 JPT2 KNL1 LAP3 LOXL1 MAIP1 NABP1 NKAPD1 NOSIP NUSAP1
PACSIN3 PAN2 PAX4 PKP3 PLCE1 PNMA2 PPARG PTK2B RAC2 REEP5 REX1BD RHOV SH3BP5 SIRT3 SLC5A6 SMNDC1 SORBS3 SYNGR3 TACSTD2 TANK TCERG1 TLCD3A UTP14A VWA7 ZC3H7B
ZNF287 ZNF451

Down-regulated or lower (67):
AGGF1, AMOT, ANKRD2, AP2B1, ARHGAP15, ASB1, BCL6, BTN3A1, C2CD2, C6orf62, CDC16, CHERP, COPB2, COPZ1, CPSF7, CRYBB1, CRYZ, CTTN, CXCR5, DAXX, DLK2, DOCK6, DPF2, EED, EGFR,
EID1, EML3, EPRS1, EPS8, EPS8L1, GNPDA1, H2AC11, H2AC8, HROB, HSPA1A, HSPH1, IGHM, IPO13, ITGB3, KCND3, KDSR, KRIT1, L1CAM, LRP3, MCOLN1, MELK, MTCL1, MYL9, NPBWR2, NR2F6,
OR10J1, OXCT1, PHC1, PKLR, PMP22, PMPCA, PNLIPRP2, PSMD10, PSME2, PTMA, RARB, RECK, REEP4, RNPS1, ST3GAL6, TEAD3, TIMM17B

Set: CPC008 HEPG2 6H-vu0418947-2-10.0
